# CPC005 A549 24H-dihomo-gamma-linolenic acid-10.0

Organism: Homo sapiens
Source: Enrichr library LINCS L1000 Chem Pert
Set type: genes differentially expressed after treatment with a drug or compound
Resource: https://clue.io/

Up-regulated or higher (56):
- ABCB6 (ATP binding cassette subfamily B member 6 (LAN blood group))
- ABCC5 (ATP binding cassette subfamily C member 5)
- AKAP13 (A-kinase anchoring protein 13)
- ANK1 (ankyrin 1)
- API5 (apoptosis inhibitor 5)
- ARSD (arylsulfatase D)
- ATP6V0B (ATPase H+ transporting V0 subunit b)
- BRD3OS (BRD3 opposite strand)
- CAST (calpastatin)
- CD4 (CD4 molecule)
- CD44 (CD44 molecule (IN blood group))
- CHD4 (chromodomain helicase DNA binding protein 4)
- CNPY3 (canopy FGF signaling regulator 3)
- COMMD8 (COMM domain containing 8)
- COPS8 (COP9 signalosome subunit 8)
- CUL9 (cullin 9)
- DICER1 (dicer 1, ribonuclease III)
- DSN1 (DSN1 component of MIS12 kinetochore complex)
- EPHA3 (EPH receptor A3)
- EPHX2 (epoxide hydrolase 2)
- FBXO7 (F-box protein 7)
- FSD1 (fibronectin type III and SPRY domain containing 1)
- GFUS (GDP-L-fucose synthase)
- GMFB (glia maturation factor beta)
- IER3 (immediate early response 3)
- IGHMBP2 (immunoglobulin mu DNA binding protein 2)
- IQSEC3 (IQ motif and Sec7 domain ArfGEF 3)
- ITGB1BP1 (integrin subunit beta 1 binding protein 1)
- ITIH4 (inter-alpha-trypsin inhibitor heavy chain 4)
- JAG1 (jagged canonical Notch ligand 1)
- KBTBD2 (kelch repeat and BTB domain containing 2)
- KCND3 (potassium voltage-gated channel subfamily D member 3)
- KCNMA1 (potassium calcium-activated channel subfamily M alpha 1)
- LAMB4 (laminin subunit beta 4)
- LGR4 (leucine rich repeat containing G protein-coupled receptor 4)
- LMX1B (LIM homeobox transcription factor 1 beta)
- MEAK7 (MTOR associated protein MEAK7)
- NHLRC2 (NHL repeat containing 2)
- NPRL3 (NPR3 like, GATOR1 complex subunit)
- NUDT9 (nudix hydrolase 9)
- PHKA1 (phosphorylase kinase regulatory subunit alpha 1)
- PRR16 (proline rich 16)
- PSRC1 (proline and serine rich coiled-coil 1)
- RBKS (ribokinase)
- RENBP (renin binding protein)
- RNF167 (ring finger protein 167)
- RPAIN (RPA interacting protein)
- SNX11 (sorting nexin 11)
- SOS2 (SOS Ras/Rho guanine nucleotide exchange factor 2)
- STK38 (serine/threonine kinase 38)
- TBC1D1 (TBC1 domain family member 1)
- TM9SF1 (transmembrane 9 superfamily member 1)
- TMEM161A (transmembrane protein 161A)
- TOMM34 (translocase of outer mitochondrial membrane 34)
- VAMP4 (vesicle associated membrane protein 4)
- WASHC3 (WASH complex subunit 3)

Down-regulated or lower (57):
- HLF (HLF transcription factor, PAR bZIP family member)
- YJU2 (YJU2 splicing factor homolog)
- BFAR (bifunctional apoptosis regulator)
- ATP5PD (ATP synthase peripheral stalk subunit d)
- CLEC4M (C-type lectin domain family 4 member M)
- KDM3A (lysine demethylase 3A)
- CA14 (carbonic anhydrase 14)
- BLNK (B cell linker)
- H2AC11 (H2A clustered histone 11)
- NUBP2 (NUBP iron-sulfur cluster assembly factor 2, cytosolic)
- ATP6V0E1 (ATPase H+ transporting V0 subunit e1)
- EHD1 (EH domain containing 1)
- CLDN7 (claudin 7)
- ATP2A3 (ATPase sarcoplasmic/endoplasmic reticulum Ca2+ transporting 3)
- CENPM (centromere protein M)
- DENR (density regulated re-initiation and release factor)
- RALGDS (ral guanine nucleotide dissociation stimulator)
- FOXD2 (forkhead box D2)
- CAV1 (caveolin 1)
- BABAM2 (BRISC and BRCA1 A complex member 2)
- ADAM28 (ADAM metallopeptidase domain 28)
- TOR1A (torsin family 1 member A)
- LYRM1 (LYR motif containing 1)
- BAHD1 (bromo adjacent homology domain containing 1)
- TMT1A (thiol methyltransferase 1A)
- ZNF862 (zinc finger protein 862)
- DICER1 (dicer 1, ribonuclease III)
- CEP83 (centrosomal protein 83)
- ADGRB1 (adhesion G protein-coupled receptor B1)
- HLTF (helicase like transcription factor)
- RRN3 (RNA polymerase I transcription factor RRN3)
- CAPRIN2 (caprin family member 2)
- ARTN (artemin)
- ACSBG1 (acyl-CoA synthetase bubblegum family member 1)
- NMT1 (N-myristoyltransferase 1)
- CGREF1 (cell growth regulator with EF-hand domain 1)
- CCNF (cyclin F)
- CAP2 (cyclase associated actin cytoskeleton regulatory protein 2)
- B9D2 (B9 domain containing 2)
- LDHC (lactate dehydrogenase C)
- DEPDC5 (DEP domain containing 5, GATOR1 subcomplex subunit)
- DNAH3 (dynein axonemal heavy chain 3)
- IL17RC (interleukin 17 receptor C)
- BCAT1 (branched chain amino acid transaminase 1)
- C6orf62 (chromosome 6 open reading frame 62)
- FUBP1 (far upstream element binding protein 1)
- DSG2 (desmoglein 2)
- CES2 (carboxylesterase 2)
- DYNLL1 (dynein light chain LC8-type 1)
- ERG (ETS transcription factor ERG)
- ARHGAP35 (Rho GTPase activating protein 35)
- CORIN (corin, serine peptidase)
- ABHD5 (abhydrolase domain containing 5, lysophosphatidic acid acyltransferase)
- FADS3 (fatty acid desaturase 3)
- TSR3 (TSR3 ribosome maturation factor)
- EHMT1 (euchromatic histone lysine methyltransferase 1)
- APBA1 (amyloid beta precursor protein binding family A member 1)
